# 9-ING-41_SNU-423

Organism: Homo sapiens
Source: Harmonizome dataset Tahoe Therapeutics Tahoe 100M Perturbation Atlas
Set type: drug perturbation
Association: gene-drug perturbation associations by differential expression of gene following drug perturbation
Measurement: gene expression by RNA-seq

9-ING-41 perturbation in SNU-423 cell line (Tahoe Therapeutics)

Increased expression (100):
- MT2A (metallothionein 2A)
- HDAC9 (histone deacetylase 9)
- RPS12 (ribosomal protein S12)
- GBE1 (1,4-alpha-glucan branching enzyme 1)
- DCBLD2 (discoidin, CUB and LCCL domain containing 2)
- GAPDH (glyceraldehyde-3-phosphate dehydrogenase)
- NAV2 (neuron navigator 2)
- RPL37A (ribosomal protein L37a)
- MAGI2 (membrane associated guanylate kinase, WW and PDZ domain containing 2)
- HIVEP2 (HIVEP zinc finger 2)
- CD44 (CD44 molecule (IN blood group))
- ITGA2 (integrin subunit alpha 2)
- HLA-B (major histocompatibility complex, class I, B)
- ATXN1 (ataxin 1)
- RPS6 (ribosomal protein S6)
- SQSTM1 (sequestosome 1)
- B2M (beta-2-microglobulin)
- ENO1 (enolase 1)
- RPS3 (ribosomal protein S3)
- KYNU (kynureninase)
- STC1 (stanniocalcin 1)
- NDRG1 (N-myc downstream regulated 1)
- RPS23 (ribosomal protein S23)
- STAT1 (signal transducer and activator of transcription 1)
- IFIT3 (interferon induced protein with tetratricopeptide repeats 3)
- RPS17 (ribosomal protein S17)
- HSP90AB1 (heat shock protein 90 alpha family class B member 1)
- IFI6 (interferon alpha inducible protein 6)
- LDHA (lactate dehydrogenase A)
- ZSWIM6 (zinc finger SWIM-type containing 6)
- MX1 (MX dynamin like GTPase 1)
- EEF2 (eukaryotic translation elongation factor 2)
- VCL (vinculin)
- IFIT2 (interferon induced protein with tetratricopeptide repeats 2)
- JMJD1C (jumonji domain containing 1C)
- BICC1 (BicC family RNA binding protein 1)
- PARP14 (poly(ADP-ribose) polymerase family member 14)
- EIF1 (eukaryotic translation initiation factor 1)
- IMMP2L (inner mitochondrial membrane peptidase subunit 2)
- GOLGB1 (golgin B1)
- ZBTB38 (zinc finger and BTB domain containing 38)
- RPS2 (ribosomal protein S2)
- RPL9 (ribosomal protein L9)
- FNDC3B (fibronectin type III domain containing 3B)
- SLC38A2 (solute carrier family 38 member 2)
- IFITM3 (interferon induced transmembrane protein 3)
- ANKRD1 (ankyrin repeat domain 1)
- VCAN (versican)
- FNIP1 (folliculin interacting protein 1)
- EIF2AK2 (eukaryotic translation initiation factor 2 alpha kinase 2)
- RBMS3 (RNA binding motif single stranded interacting protein 3)
- ARRDC3 (arrestin domain containing 3)
- IFI16 (interferon gamma inducible protein 16)
- C6orf62 (chromosome 6 open reading frame 62)
- RUNX1 (RUNX family transcription factor 1)
- ABL2 (ABL proto-oncogene 2, non-receptor tyrosine kinase)
- RPLP2 (ribosomal protein lateral stalk subunit P2)
- RPS8 (ribosomal protein S8)
- PLSCR1 (phospholipid scramblase 1)
- CDCP1 (CUB domain containing protein 1)
- PHLDA1 (pleckstrin homology like domain family A member 1)
- BNIP3 (BCL2 interacting protein 3)
- RIGI (RNA sensor RIG-I)
- ZHX2 (zinc fingers and homeoboxes 2)
- LRRFIP1 (LRR binding FLII interacting protein 1)
- SPTBN1 (spectrin beta, non-erythrocytic 1)
- RND3 (Rho family GTPase 3)
- BPTF (bromodomain PHD finger transcription factor)
- RPS10 (ribosomal protein S10)
- NAV1 (neuron navigator 1)
- RNF213 (ring finger protein 213)
- MKI67 (marker of proliferation Ki-67)
- APLP2 (amyloid beta precursor like protein 2)
- EXT1 (exostosin glycosyltransferase 1)
- DDX60L (DExD/H-box 60 like)
- RPS29 (ribosomal protein S29)
- LOC102724023 (glutamine amidotransferase class 1 domain containing 3B)
- PRELID2 (PRELI domain containing 2)
- IL1RAPL1 (interleukin 1 receptor accessory protein like 1)
- ETS1 (ETS proto-oncogene 1, transcription factor)
- SMYD3 (SET and MYND domain containing 3)
- PPFIBP1 (PPFIB scaffold protein 1)
- ZC3HAV1 (zinc finger CCCH-type containing, antiviral 1)
- RPL26 (ribosomal protein L26)
- EDIL3 (EGF like and discoidin domains 3)
- ZBTB20 (zinc finger and BTB domain containing 20)
- RPS15 (ribosomal protein S15)
- CASK (calcium/calmodulin dependent serine protein kinase)
- SPTAN1 (spectrin alpha, non-erythrocytic 1)
- NT5E (5'-nucleotidase ecto)
- TRIO (trio Rho guanine nucleotide exchange factor)
- LPP (LIM domain containing preferred translocation partner in lipoma)
- OAS2 (2'-5'-oligoadenylate synthetase 2)
- AGAP1 (ArfGAP with GTPase domain, ankyrin repeat and PH domain 1)
- FBXL7 (F-box and leucine rich repeat protein 7)
- N4BP2L2 (NEDD4 binding protein 2 like 2)
- COL8A1 (collagen type VIII alpha 1 chain)
- SDK1 (sidekick cell adhesion molecule 1)
- ASPH (aspartate beta-hydroxylase)
- NR3C1 (nuclear receptor subfamily 3 group C member 1)

Decreased expression (100):
FN1, SPARC, PTMA, MARCKS, CADM1, IER3, ERO1A, PGK1, UGCG, HSPA5, FTL, KDM3A, ATP13A3, SFRP1, SCD, ELL2, P4HA2, ZFAND3, FTH1, FRMD4A, RPS24, TSC22D2, IGFBP3, TMSB4X, NPEPPS,
WSB1, QKI, GOLGA4, HELZ, RLF, NAP1L1, MYH9, GNAS, WTAP, PNRC1, OGA, NT5C2, SDC4, ACSL4, ZMYND8, HIF1A, TPM4, RBM39, COL1A1, YBX1, MARCHF6, CNNM2, POTEF, RAB1A, NUCKS1,
ZNF292, TMEM123, CTSD, CAVIN1, MXI1, EPS8, WAC, AKT3, SPAG9, CALR, USP3, CANX, ICAM1, TPT1, MATR3, COL1A2, KPNB1, PIK3C2A, TFG, HNRNPU, TKT, SLC25A36, HDLBP, WDR45B, ANXA2,
RPLP0, DEK, SRGN, NAMPT, CLINT1, RAD21, EPB41L2, HSP90B1, TEX10, FAM162A, MAP4K5, GARS1, TAF1D, RPS21, PDPK1, SF3B2, SOD2, RPLP1, VIM, RBM3, PUM2, SEPTIN7, ZNF207, TMEM263, UVRAG
